# Scrnaseq Dio-Nash Mouse Livers GSE158241 1

Organism: Mus musculus
Source: Enrichr library RNAseq Automatic GEO Signatures Mouse
Set type: genes differentially expressed between conditions of a GEO RNA-seq study

Up-regulated or higher (250):
Aadac Abca6 Abca8a Afm Agt AI182371 Ambp Amy1 Apoa1 Apoa2 Apob Apoc1 Apoc3 Apoc4 Apoh Apom Apon Por Arrdc3 Asgr2 Tat Atl2 Atp11c Azgp1 B3galt1
BC089597 C1ra C1s1 C2 C3 C4b C4bp C6 C8a C8b C8g C9 Cpb2 Cdh2 Ces1b Ces1c Ces1d Ces1f Ces2a Ces3a Ces3b Cfb Cfh Cfhr1 Cfhr2
Cfhr4 Cfi Cideb Clec2d Col18a1 Cpn2 Cps1 Cth Cpn1 Cyp26b1 Cyp2a12 Cyp2c23 Cyp2c29 Cyp2c37 Cyp2c50 Cyp2c54 Cyp2c67 Cyp2c68 Cyp2c70 Cyp2d10 Cyp2d26 Cyp2e1 Cyp2f2 Cyp2j5 Cyp3a11
Cyp3a13 Cyp3a25 Cyp4a12a Cyp4v3 Cyp7b1 Ddx23 Dgat2 Dhcr24 Dnase1l3 Egfr Ehd3 Lbp Elovl2 Enpep Enpp2 Enpp3 Errfi1 F10 F11 F12 F13b F2 F7 Fam167b Fetub
Fga Fgb Fgg Fgl1 Ganab Gfra1 Ghr Gjb2 Glce Gm11512 Gm13340 Gm13341 Gm29216 Gnaz Gpc4 Gpld1 H6pd Habp2 Hamp Hamp2 Hao1 Hc Hgfac Hmgcr Hs3st3b1
Hsd11b1 Hsd17b13 Hsp90b1 Igfals Igfbp2 Igfbp4 Il1rap Inhca Inpp5a Insig1 Itih1 Itih2 Itih3 Itih4 Iyd Keg1 Kng1 Kng2 Lcat Lect2 Lgr4 Lipc Man1a Man2a1 Marchf6
Masp2 Mbl1 Mgst1 Msmo1 mt-Co1 mt-Nd4l mt-Nd5 Mtarc1 Mttp Mug1 Mug2 Mup10 Mup21 Mup3 Nat8f1 Nat8f2 Ncoa4-ps Nnmt Hrg Orm1 Papss2 Pck1 Pcsk9 Pdia4 Pemt
Pgrmc1 Pigr Pla1a Plg Rbp4 Proc Proz Ptprd Pzp2 Rab24 Rapgef4 Rarres2 Rgn Rnase4 Rnf128 Rpn1 Saa4 Sc5d Sdc1 Sdc2 Sec63 Serpina10 Serpina1c Serpina1d Serpina1e
Serpina3k Serpina3m Serpinc1 Serpind1 Serpinf1 Serpinf2 Serping1 Sgpp1 Slc10a1 Slc17a3 Slc22a30 Slc27a2 Slc27a5 Slc2a2 Slc33a1 Slc37a4 Slc38a3 Slc38a4 Slc39a14 Slc3a1 Slco1a1 Slco1a4 Slco1b2 Sult1d1 Sult2a8
Tdo2 Tfr2 Timd2 Tlcd4 Tm9sf3 Tmed2 Tmem205 Tmem238 Tmprss6 Tob1 Trim2 Ttr Ugt1a8 Ugt2a3 Ugt2b1 Ugt2b34 Ugt2b35 Ugt2b36 Ugt2b5 Ugt3a1 Ugt3a2 Uroc1 Vmn1r-ps128 Vtn Wfdc21

Down-regulated or lower (250):
Cotl1 Clec4b1 Spmip4 Igsf6 Irf5 Bin2 Cd8a Gvin-ps4 Matk Bub1 Vdac2 Gm5641 Lgals3 Prc1 Zfp1008 Tor3a Gsg1 Mettl25b Tacc3 Twf2 F2rl3 Clca3a1 Coro1b Ppfia4 Cd3g
Tnfrsf4 Fcer1a Sp110 Lck Il12b Cd300c2 Isyna1 Clic1 Rapsn Nt5c3b Ccn5 Tk1 Fcgr1 Meis3 Ehd4 Stc2 Mcub Arl10 Myof Cbr3 Phf11b Gsn Idh3g H2bc18 Pdlim4
Igkv2-137 H2bc11 Gltp Tradd Cd300a Gm10617 Oxct1 Chadl Arl14 Caps2 Trem2 H2-Eb1 Ubxn11 Ms4a14 Fcrl2 H2ac5-ps Stmn1 Itgbl1 Ddit4 Tep1 Unc93b1 Nphp4 Cd5l Tmem86a Gm45140
Cenpp Plgrkt GM17615 H2-Aa H1f3 Mok Sprr1a Glrx3 Hpgds Gjb3 Adsl Tm4sf5 Trex1 Lat2 Rpusd4 Cd72 Pld4 Arl5c Aldh3b1 Otulinl C1qc Dynlt1f Ighg3 Tmem171 Cyba
Arc Tnfaip8 Gpr84 Bnip3l-ps Trim14 Slc46a2 H2-DMa Nudt17 Blnk Cep57 Arhgef28 Nop56 P2ry6 Cdca3 Pdcd1 Spint1 H3c11 Nme4 Ctss Ifngr1 Fyb1 Ly6i Sack1e Gdf3 Apbb1ip
Gm20605 Rtp4 Gon4l Tgtp1 Arl6ip5 Lpl Mcm6 Ckb Dhx58 Dipk1a Slc29a3 Rgs10 Mutyh Amd-ps3 Abcg1 Pvrig Gpnmb C1qb Gm21596 Rad51ap1 Cfap126 Capg Gm3636 Apol7c Gm44958
Aim2 Arsi Fam13c Gm6185 Meox1 Plbd1 Nlrp1a Mex3a H4c2 Pigh Slamf8 Cdca7l Kcnmb4 Cldn23 Tubb6 Cd63 Stard3 Uchl5 Degs2 Treml4 Tnfsf13 Eif2s1 Cmya5 Rab19 Cstb
H2-Ab1 Pik3ip1 Tbxas1 Rad9a H2ax Tspan3 Rtca Fuca2 Klc3 Vps72 Spg21 Lyz2 Arpc1b Evl H2-M2 Ifi211 Gzmk Sf3b4 Anxa5 Usp18 Tsc22d1 Ccdc8 Ifi30 Il18bp Gbp3
Ly86 Tubb2b Ms4a7 Mmp11 Tspoap1 Kdelr3 Rab25 Hexb Olfml3 Aurkb Slc75a1 Cdca8 Coch Mdga1 Pak1 Slc37a2 Carinh Zfp7 Arl11 Cntrl Gm37988 H2-DMb1 Thoc6 Wnt4 Nxnl2
Pierce1 C1qa Bcl2l14 Blvra Ear2 Trbc1 Dynlt1a Gm19345 Mmp12 Adap2 Ca9 Col3a1 Gm8451 Tnfaip8l2 Plek2 Atp6v0d2 H3c8 Kcnn4 Ramp1 Eif4a1 Tnfrsf18 Ccnb2 Laptm5 Cd68 Syce1

Study: GSE158241
